Gene set: Staurosporine
Species: Homo sapiens
Database: Enrichr library LINCS L1000 Chem Pert Consensus Sigs
Set type: genes differentially expressed after treatment with a drug or compound
Resource: https://maayanlab.cloud/sigcom-lincs/#/Download

Up-regulated or higher (240):
A2M ABLIM1 ACKR3 ADD3 ADIRF AGBL5 AHCY AHNAK AKR7A2 AKR7A3 AKT3 ALB ALDH5A1 ALDH7A1 AMT ANOS1 ANXA4 AP3S1 APLP2 ARL6IP4 ASAP2 ASNS ASPN ATF3 ATP5F1D
BAG6 BEX1 BHLHE41 BIRC3 BLNK BTBD2 C3 C5 CA11 CAMK2N1 CARMIL1 CBS CCDC92 CCL20 CCL5 CCN1 CCN2 CCNB1IP1 CCNG1 CCNL2 CDH1 CDK14 CDK6 CETN2 CFB
CHKB CLU COL18A1 CPM CSDE1 CUTA CXCL10 CXCL9 CYFIP1 CYP2J2 DDAH1 DDHD2 DEFA4 DHFR DKK3 DMD DNAJC10 DNPH1 DOCK1 DPYSL3 DST DUT ECI1 EDN1 EEF1AKMT3
EFHC1 EIF2D EIF2S3 EIF4B EIF5A ETHE1 F2R FAM107A FBLN1 FBLN5 FGFR3 FHL1 FILIP1L FLOT1 FNBP1 FUBP1 GALNT12 GBP1 GGCT GLUD1 GLUD2 GOLGA8A GOLGA8H GPM6A GPX4
GSTK1 GUCY1A1 GUK1 HCFC1R1 HDAC9 HLA-DQA1 HMGA1 HNRNPA3 IDO1 IFITM1 IKBKB IL32 ISYNA1 ITGB1BP1 KHDC4 LAMA5 LANCL1 LAPTM4B LETMD1 LHFPL6 LTA4H LTBP1 MAN2B1 MAN2C1 MAP2K5
MATN2 MCM4 MDFIC MEIS1 MFAP5 MMP9 MOXD1 MT1E MT1F MT1M MTHFD1 MUC16 MXRA5 MZF1 NADSYN1 NBEAL2 NDUFA7 NDUFS7 NENF NISCH NPDC1 NPIPA1 NPIPB3 NUPR1 OARD1
OLFM4 OLFML2A OPHN1 OPTN ORM1 OVGP1 PABPC4 PAMR1 PAPSS1 PARP6 PBLD PBX3 PDLIM1 PEBP1 PFKL PHC1 PIEZO1 PILRB PLPPR4 PNMA2 POLR2I PPA1 PPT1 PRKAR2B PRKCI
PSAT1 PSMB9 PXMP2 PYCARD RAB40B RARRES2 RBM6 RELB RGL2 RGS10 RGS5 RIPK2 RPL14 RPL36 RPS4Y1 RPS5 SAMD4A SCD SCD5 SCNN1A SDC2 SELENOW SERPINF1 SFRP4 SH3GLB2
SH3YL1 SHMT2 SNCA SNX1 SOD2 SOX17 SPAG16 SPG11 SPINK1 SSPN STS SYBU TAGLN TAPBP TARBP1 TARDBP TCEA2 TERT TGFB1I1 THY1 TIMM13 TLE2 TLE5 TNFAIP2 TNFRSF14
TPD52 TPGS2 TPM1 TRAF5 TRAP1 TSPAN4 TTC3 UBE2G2 UPF3A VPS13B WEE1 ZFAND1 ZNF532 ZNF83 ZSCAN18

Down-regulated or lower (249):
ABHD10, ACBD3, ADAM19, ADGRG2, ADM, AQP3, ARHGEF2, ASF1A, ASPM, ATF7IP, ATP10D, ATP1B1, ATP6V0B, AURKA, AURKB, BAG3, BAMBI, BTG1, BTG2, CA2, CANT1, CASP7, CCNA2, CCNE1, CCNF,
CD36, CDC123, CDC20, CDC25A, CDC25B, CDC42EP4, CDCA3, CDCA4, CDKN1A, CEACAM5, CEMIP, CEMIP2, CHD8, CHMP7, CHORDC1, CHST11, CHST15, CKS2, COIL, CRLF3, CRNKL1, CSK, CUL2, CX3CR1, CYB5R2,
CYP1B1, DDIT4, DDX52, DENND1B, DEPDC1, DERL2, DKK1, DLGAP5, DMBT1, DNAJA1, DNAJB1, DUSP2, DUSP4, DUSP5, DUSP6, ECD, EIF4A3, EPHA2, EXOSC4, FARSA, FLRT3, FOSL1, FOXO3, FZD2, FZD7,
G3BP1, GABRE, GALE, GEM, GLRX, GNE, GPRC5A, GRAMD1B, GRB2, GRWD1, GSPT2, GTF2A2, GZMB, HAS2, HBB, HJURP, HK2, HMMR, HMOX1, HOXC6, HSP90AA1, HSPA1A, HSPA5, HSPA6, HSPA8,
HSPH1, ID2, IDI1, IER2, IER3, IGFBP4, IL13RA2, INAVA, IRF2, ISG20, ITGA6, JADE2, JMJD6, JPT1, JUNB, KCTD5, KIF14, KIF18B, KIF20A, KIF23, KPNA2, KRT14, KRT15, KRT19, KRT5,
LBR, LHFPL2, LRP10, LRP8, LYPD3, MALL, MANF, MAPK6, MCL1, MCM10, MED1, MED17, MGAT2, MKLN1, MKNK2, MLLT11, MNDA, MRPL49, MRPS30, MX1, MYO10, NDC80, NES, NET1, NFIL3,
NKX3-1, NOL11, NRBF2, NRIP1, ORMDL2, OSTM1, PCTP, PDE4D, PELO, PFN2, PGF, PHLDA1, PLA2G15, PLAGL2, PLAUR, PLIN2, PLK1, PMP22, PNP, POLE2, POLR2A, POP4, PRPF18, PSMD11, PSMD12,
PUF60, RAB8A, RAE1, RBM14, RBM38, RGS2, RHOB, RIN2, RIT1, RPP38, RPS6KA1, S100A12, S100A2, S100A6, S100P, SELENOT, SERPINB5, SFN, SFPQ, SLC1A1, SLC2A1, SLC2A3, SLC35B1, SLC3A2, SLC61A1,
SLC7A8, SLCO4A1, SLN, SMCO4, SMG8, SNRPB2, SNX11, SOAT1, SOX4, SOX9, SPHK1, SPRR3, SQSTM1, SRGN, STIP1, STK17A, STMN1, SUCO, SYNRG, TBL2, TBP, TCN1, TDG, TFAP2C, TFPI,
TGFBR3, TGIF1, TLE4, TMEM100, TMPO, TMX1, TOP1, TOR1B, TPM4, TRAF4, TSC22D2, TTK, TUBA4A, TUBB3, TUBB4B, TXLNA, TXNRD1, UBE2C, UBE2S, UQCRFS1, VGLL4, YKT6, YRDC, ZHX2
